clemastine-7485
Homo sapiens, Harmonizome dataset CMAP Signatures of Differentially Expressed Genes for Small Molecules

Set type: small molecule perturbation
Association: gene-small molecule associations by differential expression of gene following small molecule perturbation
Measurement: gene expression by microarray

Increased expression (97):
- ABCA7 (ATP binding cassette subfamily A member 7)
- ACSF2 (acyl-CoA synthetase family member 2)
- ALDH4A1 (aldehyde dehydrogenase 4 family member A1)
- ALOX12P2 (arachidonate 12-lipoxygenase pseudogene 2)
- APBB3 (amyloid beta precursor protein binding family B member 3)
- AQP3 (aquaporin 3 (Gill blood group))
- ATXN2L (ataxin 2 like)
- CBL (Cbl proto-oncogene)
- CCNG2 (cyclin G2)
- CHST7 (carbohydrate sulfotransferase 7)
- COQ8B (coenzyme Q8B)
- CPA4 (carboxypeptidase A4)
- CPQ (carboxypeptidase Q)
- CREM (cAMP responsive element modulator)
- CTNNA1 (catenin alpha 1)
- CYP2B7P (cytochrome P450 family 2 subfamily B member 7, pseudogene)
- DIAPH2 (diaphanous related formin 2)
- EGR1 (early growth response 1)
- ERCC2 (ERCC excision repair 2, TFIIH core complex helicase subunit)
- FBLN1 (fibulin 1)
- FKBP14 (FKBP prolyl isomerase 14)
- FLOT1 (flotillin 1)
- FOSL2 (FOS like 2, AP-1 transcription factor subunit)
- FRMD1 (FERM domain containing 1)
- GEM (GTP binding protein overexpressed in skeletal muscle)
- GIMAP5 (GTPase, IMAP family member 5)
- GJB3 (gap junction protein beta 3)
- GLS (glutaminase)
- GNA14 (G protein subunit alpha 14)
- GPATCH2L (G-patch domain containing 2 like)
- GSTM4 (glutathione S-transferase mu 4)
- H2BC17 (H2B clustered histone 17)
- HFE (homeostatic iron regulator)
- INSIG1 (insulin induced gene 1)
- IRF9 (interferon regulatory factor 9)
- KCNH2 (potassium voltage-gated channel subfamily H member 2)
- KLHL24 (kelch like family member 24)
- LAMB1 (laminin subunit beta 1)
- LDLR (low density lipoprotein receptor)
- LPIN1 (lipin 1)
- MED16 (mediator complex subunit 16)
- MICAL1 (microtubule associated monooxygenase, calponin and LIM domain containing 1)
- MINK1 (misshapen like kinase 1)
- MLLT10 (MLLT10 histone lysine methyltransferase DOT1L cofactor)
- MTMR3 (myotubularin related protein 3)
- MVK (mevalonate kinase)
- NAAA (N-acylethanolamine acid amidase)
- NCOA2 (nuclear receptor coactivator 2)
- NPC1 (NPC intracellular cholesterol transporter 1)
- OR2B6 (olfactory receptor family 2 subfamily B member 6)
- PHOX2A (paired like homeobox 2A)
- PLA2G3 (phospholipase A2 group III)
- POFUT2 (protein O-fucosyltransferase 2)
- PPP2R2B (protein phosphatase 2 regulatory subunit Bbeta)
- PTAFR (platelet activating factor receptor)
- RAB40C (RAB40C, member RAS oncogene family)
- RANBP1 (RAN binding protein 1)
- RCAN1 (regulator of calcineurin 1)
- RFPL3 (ret finger protein like 3)
- RO60 (Ro60, Y RNA binding protein)
- RTEL1 (regulator of telomere elongation helicase 1)
- SATB2 (SATB homeobox 2)
- SCNN1A (sodium channel epithelial 1 subunit alpha)
- SDC3 (syndecan 3)
- SEMA3B (semaphorin 3B)
- SEMA4A (semaphorin 4A)
- SFTPC (surfactant protein C)
- SH3BP2 (SH3 domain binding protein 2)
- SLC12A4 (solute carrier family 12 member 4)
- SLC16A3 (solute carrier family 16 member 3)
- SLC1A4 (solute carrier family 1 member 4)
- SLC1A7 (solute carrier family 1 member 7)
- SLC4A4 (solute carrier family 4 member 4)
- SNAI2 (snail family transcriptional repressor 2)
- SPAM1 (sperm adhesion molecule 1)
- ST3GAL2 (ST3 beta-galactoside alpha-2,3-sialyltransferase 2)
- STC1 (stanniocalcin 1)
- SUGP1 (SURP and G-patch domain containing 1)
- SYN2 (synapsin II)
- SYT13 (synaptotagmin 13)
- TAC3 (tachykinin precursor 3)
- TAF13 (TATA-box binding protein associated factor 13)
- TAP2 (transporter 2, ATP binding cassette subfamily B member)
- TMC7 (transmembrane channel like 7)
- TMCC2 (transmembrane and coiled-coil domain family 2)
- TRIM2 (tripartite motif containing 2)
- TRIM21 (tripartite motif containing 21)
- TYMS (thymidylate synthetase)
- USP2 (ubiquitin specific peptidase 2)
- USP27X (ubiquitin specific peptidase 27 X-linked)
- YIF1B (Yip1 interacting factor homolog B, membrane trafficking protein)
- YY2 (YY2 transcription factor)
- ZBED1 (zinc finger BED-type containing 1)
- ZBTB48 (zinc finger and BTB domain containing 48)
- ZER1 (zyg-11 related cell cycle regulator)
- ZHX3 (zinc fingers and homeoboxes 3)
- ZNF117 (zinc finger protein 117)

Decreased expression (99):
BAG4 FOXD1 LRFN3 PLA2G12A STK25 NDRG4 FER SETD1A SUN2 APOD KAT2B PODXL2 TINF2 POP1 SH2B3 PPP1R3C GIT1 METTL2B RPS6KA4 LSM14B ARHGEF26 TRIM66 PC KCNK15 ZMAT5
CDC42EP1 IPO13 TRABD SLC16A2 SMG1 MRM3 CDK5RAP2 PGR CWF19L1 SLC36A1 PWP2 H4C6 LRRC61 PDP1 USP21 PLD2 VPS39 ABCC4 RFTN1 DCP1A RPAP1 CERK EEF2KMT LTBP2 MAPK12
ZNF8 CLN6 RNF19A ZBTB39 GPR19 GHR ZKSCAN3 MBNL3 GABPA YTHDF3 VSIG10 DNMT3A MTERF1 KRABD4 C3orf52 RFNG HMGCL CPPED1 ASB6 UBXN6 DSN1 XRCC3 NAB2 NKAIN1 GRAMD4
LHPP ZFYVE16 ACTR3B CNNM4 DYNC2H1 NEO1 MTCL1 USP36 ZNF184 MINDY1 PPP4R3B CCDC15 RIPK1 FKBP10 GCHFR SREK1IP1 HEY2 CDK3 RP2 GJA1 CNKSR1 IL15RA TFPI2 CGREF1
